adenosine phosphate-1622
Homo sapiens, Harmonizome dataset CMAP Signatures of Differentially Expressed Genes for Small Molecules

Set type: small molecule perturbation
Association: gene-small molecule associations by differential expression of gene following small molecule perturbation
Measurement: gene expression by microarray

Increased expression (99):
- ADM (adrenomedullin)
- AHR (aryl hydrocarbon receptor)
- ALAD (aminolevulinate dehydratase)
- ARRB2 (arrestin beta 2)
- ATP7A (ATPase copper transporting alpha)
- BCL2A1 (BCL2 related protein A1)
- BCL6 (BCL6 transcription repressor)
- BST1 (bone marrow stromal cell antigen 1)
- CASP1 (caspase 1)
- CCL20 (C-C motif chemokine ligand 20)
- CCNE2 (cyclin E2)
- CD300A (CD300a molecule)
- CD86 (CD86 molecule)
- CDC25C (cell division cycle 25C)
- CDCA3 (cell division cycle associated 3)
- CDS2 (CDP-diacylglycerol synthase 2)
- CHEK1 (checkpoint kinase 1)
- CLN8 (CLN8 transmembrane ER and ERGIC protein)
- CNNM2 (cyclin and CBS domain divalent metal cation transport mediator 2)
- CPD (carboxypeptidase D)
- CX3CR1 (C-X3-C motif chemokine receptor 1)
- CXCL8 (C-X-C motif chemokine ligand 8)
- CYB561 (cytochrome b561)
- EGR1 (early growth response 1)
- EGR3 (early growth response 3)
- ELF4 (E74 like ETS transcription factor 4)
- ENTPD1 (ectonucleoside triphosphate diphosphohydrolase 1)
- EXOC5 (exocyst complex component 5)
- FAM13A (family with sequence similarity 13 member A)
- FCGR2C (Fc gamma receptor IIc (gene/pseudogene))
- FOS (Fos proto-oncogene, AP-1 transcription factor subunit)
- FTH1 (ferritin heavy chain 1)
- GBA1LP (glucosylceramidase beta 1 like, pseudogene)
- GMEB1 (glucocorticoid modulatory element binding protein 1)
- GPR21 (G protein-coupled receptor 21)
- H2BC12L (H2B clustered histone 12 like)
- HMGCS1 (3-hydroxy-3-methylglutaryl-CoA synthase 1)
- HMOX2 (heme oxygenase 2)
- HSDL2 (hydroxysteroid dehydrogenase like 2)
- IDI1 (isopentenyl-diphosphate delta isomerase 1)
- INSIG1 (insulin induced gene 1)
- INSIG2 (insulin induced gene 2)
- JUN (Jun proto-oncogene, AP-1 transcription factor subunit)
- KIFC1 (kinesin family member C1)
- KLF10 (KLF transcription factor 10)
- LPAR1 (lysophosphatidic acid receptor 1)
- MAN1A1 (mannosidase alpha class 1A member 1)
- MAPK3 (mitogen-activated protein kinase 3)
- MCL1 (MCL1 apoptosis regulator, BCL2 family member)
- NDRG2 (NDRG family member 2)
- NFKB2 (nuclear factor kappa B subunit 2)
- NINJ1 (ninjurin 1)
- NPM3 (nucleophosmin/nucleoplasmin 3)
- NRP1 (neuropilin 1)
- NT5E (5'-nucleotidase ecto)
- OGA (O-GlcNAcase)
- PADI1 (peptidyl arginine deiminase 1)
- PASK (PAS domain containing serine/threonine kinase)
- PDS5A (PDS5 cohesin associated factor A)
- PECAM1 (platelet and endothelial cell adhesion molecule 1)
- PELI1 (pellino E3 ubiquitin protein ligase 1)
- PHLDA1 (pleckstrin homology like domain family A member 1)
- PICALM (phosphatidylinositol binding clathrin assembly protein)
- PIP5K1B (phosphatidylinositol-4-phosphate 5-kinase type 1 beta)
- PLIN2 (perilipin 2)
- PPP1R16B (protein phosphatase 1 regulatory subunit 16B)
- PRIM2 (DNA primase subunit 2)
- PTGS2 (prostaglandin-endoperoxide synthase 2)
- RALB (RAS like proto-oncogene B)
- RAPGEF2 (Rap guanine nucleotide exchange factor 2)
- RBMS1 (RNA binding motif single stranded interacting protein 1)
- RECQL4 (RecQ like helicase 4)
- RGS1 (regulator of G protein signaling 1)
- RGS13 (regulator of G protein signaling 13)
- RGS2 (regulator of G protein signaling 2)
- RNF144A (ring finger protein 144A)
- RPL31 (ribosomal protein L31)
- SAT1 (spermidine/spermine N1-acetyltransferase 1)
- SCD (stearoyl-CoA desaturase)
- SEL1L3 (SEL1L family member 3)
- SGK1 (serum/glucocorticoid regulated kinase 1)
- SIKE1 (suppressor of IKBKE 1)
- SLC2A3 (solute carrier family 2 member 3)
- SLC2A5 (solute carrier family 2 member 5)
- SLC35E3 (solute carrier family 35 member E3)
- SLC6A8 (solute carrier family 6 member 8)
- SNAP23 (synaptosome associated protein 23)
- SPN (sialophorin)
- SPPL2B (signal peptide peptidase like 2B)
- TAF12 (TATA-box binding protein associated factor 12)
- TBCC (tubulin folding cofactor C)
- TMEM45A (transmembrane protein 45A)
- TOPORS (TOP1 binding arginine/serine rich protein, E3 ubiquitin ligase)
- TREM1 (triggering receptor expressed on myeloid cells 1)
- TUBA4B (tubulin alpha 4b)
- TUBB3 (tubulin beta 3 class III)
- TUBGCP2 (tubulin gamma complex component 2)
- TXNIP (thioredoxin interacting protein)
- ZCCHC24 (zinc finger CCHC-type containing 24)

Decreased expression (100):
RCL1 TEX264 PFAS STEAP3 MAPK12 MYC RBM15B ARHGAP10 SLC39A4 CLUH DOLK PUS1 TFB2M FAM174C TERT SNAPC4 TWNK KDM5C SLC29A1 PES1 ACY1 UBIAD1 FTO PTGER2 HEATR3
SLC39A14 LAMP5 NBAS COASY TCTN2 KIAA0930 ERCC2 DDX21 SLC25A28 TAF4B MRTO4 ZNF140 TIMM13 MFSD12 CHAC1 MUTYH MSN USP20 RAB5B ACOT8 PNO1 ADGRA3 DCP1A LGR4 TRPV2
SLC7A7 IFRD2 PUM3 HDAC9 CD82 SLC75A1 DLEU1 SHTN1 RBM28 TSEN2 MLST8 GYPC CHST12 IFITM3 TASL PIKFYVE RAB11FIP5 SHPK TBL3 NUP93 HSPB1 MDN1 H1-10 KBTBD11 METTL1
P2RY2 IRF8 RAB3IL1 SFMBT1 TASOR2 UBL4A ZNF767P SIRT6 CCDC86 ZEB2 ELP4 PIP5K1C MAGOHB EIF4EBP1 DDX10 CAD WDR3 TIMM9 UBE2NL RNF44 PUS7 YJU2B SPX CER1 MTG1
